CPC006 HA1E 6H-qs 11-10.0
Homo sapiens, Enrichr library LINCS L1000 Chem Pert

Set type: genes differentially expressed after treatment with a drug or compound
Resource: https://clue.io/

Up-regulated or higher (40):
- ABCA6 (ATP binding cassette subfamily A member 6)
- ADAM17 (ADAM metallopeptidase domain 17)
- ALX3 (ALX homeobox 3)
- ARHGAP19 (Rho GTPase activating protein 19)
- ARHGAP22 (Rho GTPase activating protein 22)
- ASAP2 (ArfGAP with SH3 domain, ankyrin repeat and PH domain 2)
- ASMTL (acetylserotonin O-methyltransferase like)
- ATP5F1D (ATP synthase F1 subunit delta)
- ATXN2L (ataxin 2 like)
- BAIAP2 (BAR/IMD domain containing adaptor protein 2)
- BBIP1 (BBSome interacting protein 1)
- BCL2L10 (BCL2 like 10)
- BHLHE40 (basic helix-loop-helix family member e40)
- CA4 (carbonic anhydrase 4)
- CARMIL1 (capping protein regulator and myosin 1 linker 1)
- CCR9 (C-C motif chemokine receptor 9)
- CD28 (CD28 molecule)
- CDC40 (cell division cycle 40)
- CENPS (centromere protein S)
- CEP76 (centrosomal protein 76)
- CHMP1B (charged multivesicular body protein 1B)
- CIB2 (calcium and integrin binding family member 2)
- CLN8 (CLN8 transmembrane ER and ERGIC protein)
- CTBP2 (C-terminal binding protein 2)
- EXT1 (exostosin glycosyltransferase 1)
- FAM149B1 (family with sequence similarity 149 member B1)
- GPR22 (G protein-coupled receptor 22)
- GTF3C2 (general transcription factor IIIC subunit 2)
- HDAC6 (histone deacetylase 6)
- HEMK1 (HemK methyltransferase 1, mitochondrial release factors N(5)-glutamine)
- HLA-DMA (major histocompatibility complex, class II, DM alpha)
- ICAM1 (intercellular adhesion molecule 1)
- ITGA2B (integrin subunit alpha 2b)
- LIMK1 (LIM domain kinase 1)
- LINC01565 (long independently transcribed non-coding RNA 1565)
- NALF1 (NALCN channel auxiliary factor 1)
- NOSIP (nitric oxide synthase interacting protein)
- RUVBL1 (RuvB like AAA ATPase 1)
- SH3BP5 (SH3 domain binding protein 5)
- WASHC3 (WASH complex subunit 3)

Down-regulated or lower (11):
- ALG6 (ALG6 alpha-1,3-glucosyltransferase)
- BABAM2 (BRISC and BRCA1 A complex member 2)
- BTBD7 (BTB domain containing 7)
- IFT122 (intraflagellar transport 122)
- IGFBP1 (insulin like growth factor binding protein 1)
- IGFBP2 (insulin like growth factor binding protein 2)
- KRT31 (keratin 31)
- OLFM1 (olfactomedin 1)
- PDIA6 (protein disulfide isomerase family A member 6)
- PPIG (peptidylprolyl isomerase G)
- ZNF821 (zinc finger protein 821)
